Lenalidomide (hemihydrate)_A-427
Homo sapiens, Harmonizome dataset Tahoe Therapeutics Tahoe 100M Perturbation Atlas

Lenalidomide (hemihydrate) perturbation in A-427 cell line (Tahoe Therapeutics)

Set type: drug perturbation
Association: gene-drug perturbation associations by differential expression of gene following drug perturbation
Measurement: gene expression by RNA-seq

Increased expression (100):
NLGN1 TMEM41B RTN4 SMURF2 JMJD1C SEMA3C HSP90AA1 PCBP2 IGF2BP2 SMC4 YAP1 SLC2A3 SEMA3A IGF2BP3 WWOX VMP1 RRM2 PHLDA1 AREG ZNF638 SCD CCDC88A NFAT5 HSPD1 RCOR1
ERBIN PABPC1 DIAPH3 RANBP17 YBX3 ROCK2 ANKRD17 TRA2B CEP192 TJP1 PITPNC1 TENM3 ECT2 ZNF148 DLC1 SRPK2 EDARADD KPNB1 KIF18B KCMF1 SLMAP CTNNB1 DLGAP1 TBK1 CENPF
RIMS2 TRIO CBX3 PHF14 PMEPA1 MARCHF4 HIVEP2 SREK1 NEBL MIS18BP1 VPS13B STAT3 FNDC3B PPP1R12A CRIM1 TOP2A APLP2 TFPI NCAPD2 DDIT3 SFPQ NR5A2 PCM1 UBXN4 AGAP1
CARD16 NALF1 CTNNA1 POTEF MBNL1 VCL KPNA4 LRP6 TBL1XR1 TPX2 SPATS2 ARID1B PRKCI ATAD2 ETV6 EIF4G3 CIP2A EIF4G1 GREB1L ERO1A MMP12 LGALS12 BPTF PTBP3 AKAP9

Decreased expression (100):
GAPDH, TMSB10, HSPA5, PTMA, CLDN1, ANXA1, SYT1, IFIH1, EEF2, EHBP1, HSP90B1, AHNAK, CANX, VIM, CXADR, H1-0, HNRNPA2B1, STARD4, ASPH, HDLBP, ERRFI1, SERPINB2, LMO7, MGAT4C, MDM2,
HNRNPK, NPM1, RPL23, SPDYA, ZNF804A, RPS24, RPL34, RPL12, TPT1, FSTL5, MYL12B, CALR, HSPA8, RPS8, KDM3A, EEF1G, EIF1, RPL19, RPL35A, ZNF217, CALM2, ROBO2, LOC112694756, RPL32, MTAP,
RACK1, CNRIP1, TM4SF1, CLNS1A, HSPA4, ILF3, GASK1B, TMEM123, RPL6, PPP6R3, CCDC47, RPL36, PTPRZ1, DPYD, SRP72, NACA, RPS23, STIP1, RPS27A, LRRC23, RPS25, YWHAE, AXIN2, HMGB1, BLTP2,
ALDH1A1, HNRNPAB, RASAL2, AP3B1, RSL1D1, KLF6, PDIA4, PCDH9, FGFR1, RPL4, CSDE1, VTI1A, EGLN1, RAD21, PHF3, RPL26, RPS14, SSR3, RPLP2, RPL31, YBX1, PJA2, RPL11, RPL38, RPL13A
